nabumetone-6487
Homo sapiens, Harmonizome dataset CMAP Signatures of Differentially Expressed Genes for Small Molecules

Set type: small molecule perturbation
Association: gene-small molecule associations by differential expression of gene following small molecule perturbation
Measurement: gene expression by microarray

Increased expression (97):
ACACB, AGMAT, ATN1, BGN, C10orf95, C2, CADM3, CALML3, CAMK2B, CAMK2G, CAVIN1, CCDC181, CD52, CDADC1, CDKAL1, CEACAM5, CHRNA9, COL4A1, CST1, CYLD, CYP39A1, DENND5B, DNAJA4, DRC11, DTNA,
ELOVL5, F5, FCAR, FGF18, GLUL, GMPR, GREM2, GRM4, H2BC4, HDAC5, HERC3, HP1BP3, HPGD, HR, HRH3, HTR1D, IFIT5, INHBE, KCNJ15, KCNN1, KIDINS220, KIF5A, KIR2DS1, KRT83, LEP,
LILRB3, LILRP2, MAF, MAN1A2, MARK4, MCM3AP, MEAK7, MR1, N4BP2L1, NTN1, OLFM4, OR2H2, OXCT2, PDE3A, PLAAT2, PNPLA2, PPP1R14D, PRB1, PSD3, PSG9, PTGER3, RAP2B, RBP4, RELB, RPL23AP32,
RUNX1, SASH3, SC5D, SCARA3, SCUBE3, SGCD, SLC11A1, SLC13A4, SLC6A9, SMARCA1, SMIM14, SVEP1, TFR2, TIMP3, TM4SF1, TNS1, VNN1, WDR91, XRCC4, ZCCHC4, ZNF223, ZNF318

Decreased expression (99):
- UBE2NL (ubiquitin conjugating enzyme E2 N like (gene/pseudogene))
- ADTRP (androgen dependent TFPI regulating protein)
- LMO2 (LIM domain only 2)
- HLA-DRB1 (major histocompatibility complex, class II, DR beta 1)
- GPATCH3 (G-patch domain containing 3)
- ZNF665 (zinc finger protein 665)
- CBR4 (carbonyl reductase 4)
- GSTM2 (glutathione S-transferase mu 2)
- CD82 (CD82 molecule)
- CCP110 (centriolar coiled-coil protein 110)
- COX6A2 (cytochrome c oxidase subunit 6A2)
- EGFL7 (EGF like domain multiple 7)
- CYP1A1 (cytochrome P450 family 1 subfamily A member 1)
- DNAJC28 (DnaJ heat shock protein family (Hsp40) member C28)
- PCSK7 (proprotein convertase subtilisin/kexin type 7)
- STK16 (serine/threonine kinase 16)
- CIDEC (cell death inducing DFFA like effector c)
- NOCT (nocturnin)
- MAST3 (microtubule associated serine/threonine kinase 3)
- ERCC6 (ERCC excision repair 6, chromatin remodeling factor)
- ALDH3B1 (aldehyde dehydrogenase 3 family member B1)
- JMJD4 (jumonji domain containing 4)
- TRMT9B (tRNA methyltransferase 9B (putative))
- UEVLD (UEV and lactate/malate dehyrogenase domains)
- IKZF5 (IKAROS family zinc finger 5)
- KPTN (kaptin, actin binding protein)
- CBR3 (carbonyl reductase 3)
- RNF31 (ring finger protein 31)
- KRT8P12 (keratin 8 pseudogene 12)
- FAM120C (family with sequence similarity 120 member C)
- SCAI (suppressor of cancer cell invasion)
- ASPSCR1 (ASPSCR1 tether for SLC2A4, UBX domain containing)
- FBXO31 (F-box protein 31)
- RANGRF (RAN guanine nucleotide release factor)
- KLHL25 (kelch like family member 25)
- PLEKHO2 (pleckstrin homology domain containing O2)
- STON1 (stonin 1)
- BAGE (B melanoma antigen)
- ADM (adrenomedullin)
- GPR87 (G protein-coupled receptor 87)
- ADGRE5 (adhesion G protein-coupled receptor E5)
- OLFML2A (olfactomedin like 2A)
- MGC12488
- FAAH (fatty acid amide hydrolase)
- SLC41A3 (solute carrier family 41 member 3)
- SREK1IP1 (SREK1 interacting protein 1)
- CSTA (cystatin A)
- MRNIP (MRN complex interacting protein)
- RNF19A (ring finger protein 19A, RBR E3 ubiquitin protein ligase)
- ADGRG2 (adhesion G protein-coupled receptor G2)
- XRCC3 (X-ray repair cross complementing 3)
- H4C6 (H4 clustered histone 6)
- LENEP (lens epithelial protein)
- TM6SF1 (transmembrane 6 superfamily member 1)
- ZNF16 (zinc finger protein 16)
- DFFB (DNA fragmentation factor subunit beta)
- HAMP (hepcidin antimicrobial peptide)
- GPX2 (glutathione peroxidase 2)
- PDE6B (phosphodiesterase 6B)
- HOXB2 (homeobox B2)
- MCC (MCC regulator of Wnt signaling pathway)
- ZNF226 (zinc finger protein 226)
- ACYP2 (acylphosphatase 2)
- RAB3IL1 (RAB3A interacting protein like 1)
- TAF15 (TATA-box binding protein associated factor 15)
- RHPN1-AS1 (RHPN1 antisense RNA 1)
- TCTA (T cell leukemia translocation altered)
- ACADSB (acyl-CoA dehydrogenase short/branched chain)
- FOXRED2 (FAD dependent oxidoreductase domain containing 2)
- KCNS1 (potassium voltage-gated channel modifier subfamily S member 1)
- ZNF770 (zinc finger protein 770)
- SH2D4A (SH2 domain containing 4A)
- HOXA4 (homeobox A4)
- ZNHIT2 (zinc finger HIT-type containing 2)
- DENND4A (DENN domain containing 4A)
- TRAIP (TRAF interacting protein)
- APPL1 (adaptor protein, phosphotyrosine interacting with PH domain and leucine zipper 1)
- KLK5 (kallikrein related peptidase 5)
- WDR4 (WDR4 tRNA N7-guanosine methyltransferase non-catalytic subunit)
- ANP32A-IT1 (ANP32A intronic transcript 1)
- STAG3 (STAG3 cohesin complex component)
- ZNF862 (zinc finger protein 862)
- PLA2G15 (phospholipase A2 group XV)
- REEP4 (receptor accessory protein 4)
- PITX2 (paired like homeodomain 2)
- H4C1 (H4 clustered histone 1)
- HERC5 (HECT and RLD domain containing E3 ubiquitin protein ligase 5)
- PCYT2 (phosphate cytidylyltransferase 2, ethanolamine)
- CACNG1 (calcium voltage-gated channel auxiliary subunit gamma 1)
- MAP3K1 (mitogen-activated protein kinase kinase kinase 1)
- CLDND1 (claudin domain containing 1)
- RASA2 (RAS p21 protein activator 2)
- ENTPD7 (ectonucleoside triphosphate diphosphohydrolase 7)
- GNG4 (G protein subunit gamma 4)
- ALDH1A3 (aldehyde dehydrogenase 1 family member A3)
- GRPR (gastrin releasing peptide receptor)
- LOC729164
- TET3 (tet methylcytosine dioxygenase 3)
- CIRSR (corepressor of RBPJ and splicing regulator)
